Set: CRCGN008_HEPG2_24H:A10
Species: Homo sapiens
Database: Harmonizome dataset Carcinogenome Chemical Perturbation Carcinogenicity Signatures
Description: 2,6-dinitrotoluene 4.93 um perturbation at 24 h in HEPG2 (Carcinogenome)
Set type: small molecule perturbation
Association: gene-small molecule perturbation associations by differential expression of gene following small molecule perturbation
Measurement: gene expression by L1000 assay

Increased expression (121):
MYLK, MELK, STIMATE, BACE2, ADRB2, E2F2, INPP4B, ABCC5, ARL4C, MLLT11, CCNF, CCL2, SNAP25, APBB2, CLPX, DYRK3, CHN1, MUC1, PAF1, RBL1, RELB, SOX2, HEBP1, PLSCR3, PPP2R5E,
CYCS, NENF, PSME2, USB1, NFATC4, ISOC1, RAB21, C2CD5, IL19, LAMP5, TIAM1, FOXL2, TMEM160, HELLS, PMM2, NOLC1, TNIP1, ENTREP1, KLC3, SLC5A6, LSR, RAB11FIP1, TTPAL, PRDM11, DNA2,
IRGQ, FPGS, SUV39H1, SRC, PARP1, SYN1, SCYL3, HAUS6, MPPED1, SLC2A6, SLC75A1, CPZ, LCAT, CRK, GSK3A, CSNK1A1, GAA, ETNPPL, WDR62, DIO2, DCUN1D4, NSMF, FKRP, LOC122526780, MMP26,
B4GAT1, TMEM50A, COL4A1, CENPQ, BRCA1, SLC17A7, PIK3C2B, TMEM59L, SCRIB, NOSIP, CDKN1B, ARHGAP11A, PLK1, EPHA3, SEC31B, SKA1, OSBPL9, CNDP2, GTPBP3, POLR1G, NR2F6, WNT4, CDH11, CDK2, MED17,
FXN, POLD3, EVL, PCBD1, ADAMTS2, GUF1, ANKRD44, ENC1, ART4, BICRA, LBR, TAC3, SEMA6B, MAN2B2, UBE2G2, NIP7, NEIL3, SMYD2, CDKN2D, TRIM45, SHC1

Decreased expression (85):
CCNB2 TRIB3 VAT1 TIMM9 EGF DHRS7 CDC20 LDHD TSEN2 CPSF4 RALA TRAPPC3 AZGP1 FHL2 PEG10 GNAS TRIM13 FGFR4 ACAA1 DPH2 GPX3 LSM6 KRCC1 NLRP2B KCNJ1
SNX11 PDE9A PIK3CA CD58 HOXB13 ALDH7A1 PSRC1 GPN1 UMOD FANCF RAI14 LMBR1L RIC8A DDX3Y MATCAP2 SLC12A1 ST6GALNAC2 NKIRAS2 LGMN SLC16A4 NMI CCNH BEX4 LOC128125814 DDX41
CLIC4 EPHX2 MCOLN3 DENND5A PLA2G4A AP1B1 DNAJC7 SERPINE2 PKIG TSG101 ACP2 NRBP1 FKBP4 DDR1 ITM2A STAMBP BUB1B GADD45A RNF111 ENTPD5 TBC1D16 PPP1R1A GIMAP4 RALYL DHX16
METTL22 DENND3 GTF2A2 MTG1 CDCP1 SLC27A3 PRUNE2 ANXA13 PSMD2 KL
